# PPP2R5C

Organism: Homo sapiens
Source: CM4AI KOLF21J CRISPRi Gene Perturbation Atlas, Harmonizome

Up-regulated genes (247):
HPGDS, TERF1, CPED1, FNDC9, LRRC9, PTPRQ, SHCBP1L, YIPF7, RAPSN, CITED1, TSPAN10, TNFRSF6B, PCDHGB3, ALX4, SMIM35, USP11, LDAF1, GREM2, TECRL, CES4A, TBX20, H3C15, FAM237B, TEKT5, IL5,
ABRA, RBM27, GPATCH2L, PPP1R14C, RPL35, DNAH8, THEM5, LIX1, CCDC185, CDCP1, ELMOD3, SIRPB2, LHX6, GRHL3, TMC2, PADI1, STARD6, PAGE4, MEI1, HBA2, CH25H, SLC22A31, MLN, PMP2, TMEM238L,
STAB1, ACADL, NEU4, APOBEC3H, MANF, GOLGA6L4, IDI1, KCNS2, HLA-DPA1, FOSB, KLK4, CIAPIN1, VIT, TEX29, SOX30, UTS2R, SLC24A5, EVPL, MC5R, ZNF728, RGS11, LZTS1, RNF212, GABRA1, PDE6C,
PRM1, S100A2, PGM5, GRIN3B, C11orf91, CHRNG, EPCIP, LURAP1L, C3AR1, BMP8B, AGAP2, KLHDC8B, ARMC8, OPRM1, C16orf86, DLX5, MCC, MSI1, SDR16C5, ITGA8, SNTN, F2RL3, EPB42, MS4A2, OR2D2,
TFAP4, BMP7, MAG, GAGE10, SCGB1A1, NMB, IFIT1B, RIBC1, H2BC1, KDM6A, CENPT, PAPOLB, TDRD10, OR2AG2, BARX2, MINAR2, MMP8, EVPLL, WDR88, CATSPERZ, PRH2, OR8D4, RABAC1, RAB34, OLFML1,
DAW1, P2RY13, CA5A, ACTR3C, C15orf62, GJD2, LTBP2, PSD2, SP100, CCDC9B, VILL, CENPX, CCDC86, CCDC175, C1QTNF12, KCNF1, POLK, NAT16, IL5RA, PABPC1L2A, LMNTD1, RAB43, POTEI, ABCC3, ZNF816,
IFNE, POTEF, PCDHB13, H4C12, EMX2, MRPS25, SPINK4, CMBL, CYP2C19, AMN, POTEJ, KRT23, LRRC38, IGFL2, CSNK2A2IP, LAMB1, WDR87, ARID1B, COMP, STX11, CELA3B, ZBED6, SERPINC1, GLO1, OR6J1,
DNAJB13, ANGPTL3, CXorf58, ANKRD30A, CAPS, TAL2, OR9H1, MYO1A, ARSI, NOX1, WDR97, ALAS2, ACER3, OR13A1, ZNF596, DNAH7, KIF27, ATP7A, SYT10, NPR3, MCCD1, SLC17A8, DIPK1C, REP15, NAT2,
COMMD3, IL16, C8orf74, MPIG6B, PSMB8, TNFSF4, VWA3B, CRYBA1, SLC28A2, NLRP1, PAX7, FOXN4, GABRQ, UCN, ACCSL, SPRR2F, MROH2B, TMEM255A, AMER3, APOBEC3A, FKBP6, MYL9, P2RX2, ZFX, SLFN14,
ART1, RTN4RL1, TTC36, ADGRE3, MIP, POU3F2, CCDC92, GP1BA, EBF2, PNLIPRP2, PDIA2, COL15A1, PRPH, GNAT3, RNASE6, C5AR2, TESPA1, GPR21, CHPT1, GH1, CHI3L2, SPATA18
